Set: BRD-K19724398_-666_HEPG2_6.0_h_10.0_um
Species: Homo sapiens
Database: Harmonizome dataset LINCS L1000 CMAP Signatures of Differentially Expressed Genes for Small Molecules
Set type: small molecule perturbation
Association: gene-small molecule associations by differential expression of gene following small molecule perturbation
Measurement: gene expression by L1000 assay

Increased expression (69):
1060P11.3, ABCC4, ADM, AMIGO2, AQP3, ATF5, BAG3, BAMBI, CAB39, CEP15, CEP350, CLDN10, CLIC2, COLEC12, CPM, CSNK2A2, CYTH1, DEFB1, DPYD, DSE, EGLN3, EMP3, EMX2, F13A1, FAS,
FLRT3, FZD7, GALNT12, H2AC25, H2BC5, HOPX, HPGD, HSPA1A, HTATIP2, ID2, IER5, IGFBP4, IGFBP5, ITM2C, LPAR1, MDM2, MKNK2, MSMO1, NIBAN1, NMU, NT5E, OS9, OSER1, PAPSS2, PBX1,
PI3, PRKCB, PRKD3, RSRP1, S100A8, SLC27A3, SLC39A8, ST7, TDO2, THSD7A, TKTL1, TMEM176B, TSPAN31, TWIST1, TXNIP, UBL5, VIM, ZCCHC14, ZNF586

Decreased expression (52):
- ACTN1 (actinin alpha 1)
- ADH1B (alcohol dehydrogenase 1B (class I), beta polypeptide)
- ADIPOQ (adiponectin, C1Q and collagen domain containing)
- AKR1C1 (aldo-keto reductase family 1 member C1)
- AKR1C2 (aldo-keto reductase family 1 member C2)
- AMDHD2 (amidohydrolase domain containing 2)
- ASNS (asparagine synthetase (glutamine-hydrolyzing))
- C2CD5 (C2 calcium dependent domain containing 5)
- CALD1 (caldesmon 1)
- CEBPA (CCAAT enhancer binding protein alpha)
- CHMP6 (charged multivesicular body protein 6)
- COL1A2 (collagen type I alpha 2 chain)
- COL9A3 (collagen type IX alpha 3 chain)
- CXCL8 (C-X-C motif chemokine ligand 8)
- DCK (deoxycytidine kinase)
- DMD (dystrophin)
- ENAH (ENAH actin regulator)
- EPRS1 (glutamyl-prolyl-tRNA synthetase 1)
- GABPB1 (GA binding protein transcription factor subunit beta 1)
- GDPD5 (glycerophosphodiester phosphodiesterase domain containing 5)
- GUSBP11 (GUSB pseudogene 11)
- IGHD (immunoglobulin heavy constant delta)
- IGHM (immunoglobulin heavy constant mu)
- IGKC (immunoglobulin kappa constant)
- IGKV1-5 (immunoglobulin kappa variable 1-5)
- IGL (immunoglobulin lambda locus)
- IGLL3P (immunoglobulin lambda like polypeptide 3, pseudogene)
- IGLV2-23 (immunoglobulin lambda variable 2-23)
- JCHAIN (joining chain of multimeric IgA and IgM)
- KCTD5 (potassium channel tetramerization domain containing 5)
- LGR5 (leucine rich repeat containing G protein-coupled receptor 5)
- LTBP2 (latent transforming growth factor beta binding protein 2)
- LYZ (lysozyme)
- MCAM (melanoma cell adhesion molecule)
- MYC (MYC proto-oncogene, bHLH transcription factor)
- NRG1 (neuregulin 1)
- OAT (ornithine aminotransferase)
- OLFML2A (olfactomedin like 2A)
- PHLDA1 (pleckstrin homology like domain family A member 1)
- PIK3R1 (phosphoinositide-3-kinase regulatory subunit 1)
- PON2 (paraoxonase 2)
- PON3 (paraoxonase 3)
- PPA1 (inorganic pyrophosphatase 1)
- PRELP (proline and arginine rich end leucine rich repeat protein)
- RPIA (ribose 5-phosphate isomerase A)
- RRP12 (ribosomal RNA processing 12 homolog)
- SCD (stearoyl-CoA desaturase)
- SELENBP1 (selenium binding protein 1)
- SERPINB2 (serpin family B member 2)
- TCN1 (transcobalamin 1)
- TM4SF1 (transmembrane 4 L six family member 1)
- TYMP (thymidine phosphorylase)
